Gene list: BRD-K36363294_I-BET151_A375_24_h_3.33_um
Species: Homo sapiens
Database: Harmonizome dataset LINCS L1000 CMAP Signatures of Differentially Expressed Genes for Small Molecules
Set type: small molecule perturbation
Association: gene-small molecule associations by differential expression of gene following small molecule perturbation
Measurement: gene expression by L1000 assay

Increased expression (80):
1060P11.3, ABCA1, AHNAK2, AKR7A2, ALCAM, ALDH2, ANXA3, ASMTL, BBLN, BNIP3, BNIP3L, CALM1, CAPG, CCNG2, CD24, CD55, CD99, CDH11, CDKN1A, CH25H, CLIC3, COL4A3, CPA3, CYBA, DDX3Y,
DUSP1, EFNB2, ENAH, ENPP4, EPHA3, EPHX1, ETV1, EZR, F3, FLRT2, GALNT3, GJA1, GM2A, GPATCH8, GPX2, GREM1, H1-2, H2AC6, H2BC12, H2BC12L, H2BC4, H2BC5, HSPA1A, ID2, IFI6,
JAK1, LCN2, LIMCH1, MMP1, MYO6, NDNF, NEBL, NQO1, PCDH9, PELI2, PLS1, PNKP, PTPRD, RPS4Y1, SAT1, SERPINB1, SLC16A6, SPINT2, SQSTM1, STXBP1, TM7SF2, TMEM47, TTC39A, TXNRD1, UCHL1,
VAT1, WIPI1, WLS, ZFP36, ZSCAN18

Decreased expression (64):
- ALDH1A3 (aldehyde dehydrogenase 1 family member A3)
- APOBEC3G (apolipoprotein B mRNA editing enzyme catalytic subunit 3G)
- ATP13A3 (ATPase 13A3)
- BCAT1 (branched chain amino acid transaminase 1)
- BST2 (bone marrow stromal cell antigen 2)
- CA12 (carbonic anhydrase 12)
- CCDC86 (coiled-coil domain containing 86)
- CCL20 (C-C motif chemokine ligand 20)
- CCNA2 (cyclin A2)
- CD163 (CD163 molecule)
- CHEK1 (checkpoint kinase 1)
- COL3A1 (collagen type III alpha 1 chain)
- COL4A2 (collagen type IV alpha 2 chain)
- CXCL14 (C-X-C motif chemokine ligand 14)
- DHRS3 (dehydrogenase/reductase 3)
- DKK1 (dickkopf Wnt signaling pathway inhibitor 1)
- EMX2 (empty spiracles homeobox 2)
- ESR1 (estrogen receptor 1)
- FAM216A (family with sequence similarity 216 member A)
- FCGBP (Fc gamma binding protein)
- FGFR2 (fibroblast growth factor receptor 2)
- FXYD5 (FXYD domain containing ion transport regulator 5)
- GBP2 (guanylate binding protein 2)
- GRWD1 (glutamate rich WD repeat containing 1)
- HLA-DMA (major histocompatibility complex, class II, DM alpha)
- HLA-DQA1 (major histocompatibility complex, class II, DQ alpha 1)
- HLA-DQB1 (major histocompatibility complex, class II, DQ beta 1)
- HLA-DRB1 (major histocompatibility complex, class II, DR beta 1)
- HOXA10 (homeobox A10)
- HSPB1 (heat shock protein family B (small) member 1)
- HSPD1 (heat shock protein family D (Hsp60) member 1)
- IFITM2 (interferon induced transmembrane protein 2)
- IFITM3 (interferon induced transmembrane protein 3)
- IGF2BP3 (insulin like growth factor 2 mRNA binding protein 3)
- IL2RB (interleukin 2 receptor subunit beta)
- ITIH5 (inter-alpha-trypsin inhibitor heavy chain 5)
- JADE2 (jade family PHD finger 2)
- KRT18 (keratin 18)
- KRT5 (keratin 5)
- LTF (lactotransferrin)
- MAGEA3 (MAGE family member A3)
- MAGEA6 (MAGE family member A6)
- MECOM (MDS1 and EVI1 complex locus)
- MOK (MOK protein kinase)
- MT1E (metallothionein 1E)
- NOP16 (NOP16 nucleolar protein)
- PBK (PDZ binding kinase)
- PCOLCE (procollagen C-endopeptidase enhancer)
- POLE2 (DNA polymerase epsilon 2, accessory subunit)
- PSMB8 (proteasome 20S subunit beta 8)
- PTX3 (pentraxin 3)
- PYCR1 (pyrroline-5-carboxylate reductase 1)
- RAB13 (RAB13, member RAS oncogene family)
- RCN1 (reticulocalbin 1)
- RFC3 (replication factor C subunit 3)
- SERPINH1 (serpin family H member 1)
- SFRP1 (secreted frizzled related protein 1)
- SLC16A1 (solute carrier family 16 member 1)
- SLC2A5 (solute carrier family 2 member 5)
- SNX10 (sorting nexin 10)
- SORBS2 (sorbin and SH3 domain containing 2)
- SORBS3 (sorbin and SH3 domain containing 3)
- SORL1 (sortilin related receptor 1)
- TMPRSS3 (transmembrane serine protease 3)
